Organism: Mus musculus
Source: Enrichr library RummaGEO DrugPerturbations 2025
Set type: genes differentially expressed after treatment with a drug or compound
Resource: https://rummageo.com/

Up-regulated or higher (1180):
Lpar1, Speg, Stard9, Col5a3, Togaram2, Nid1, Prickle2, Zcchc18, Angpt1, Tenm2, Fbn1, Htr3b, Flnc, Gpx8, Htr7, Hacd3, Igip, S1pr3, Kcnk3, Grb10, Ina, Cyp4v3, Upp1, Cys1, Elmod1,
Caly, Magee1, Tmem8b, Mfap4, Sspn, Rgs5, Pde7b, Angptl2, Slitrk1, Hoxd13, Pdgfd, Slc24a2, Abat, Grp, Mcam, Aldh2, Pde5a, Cavin3, Sntg2, Tmem200c, Brinp2, Cyp7b1, Wnt8b, Gpr176, Rbfox1,
Batf2, Rab32, Shisa4, Aqp8, Minar1, Ppp1r3b, Tmeff1, Pnck, Hhip, Plppr5, Fat4, Afap1l2, Fam8a1, Prune2, Itgb3, Moxd1, Kirrel1, Pik3r3, Adamts9, Cartpt, Popdc1, Samd4, Tspan4, Zfp775, Kcnn2,
Pcdh9, Aplp2, Cbr3, Xkr9, Twist2, Tacr2, Pla1a, Rab6b, Tmem271rt, Pabpc1l2b, Pcolce, Ednra, Ppp2r2c, Qki, Gnb4, Col16a1, Fam131b, Dact3, Prkcb, C1qtnf2, Apbb1, Rbp2, Chrna3, Tro, Thrsp,
Slc8b1, Kcnj8, Syngr3, Sparcl1, Nalf1, Cfl2, Cacnb2, Npy, Npc2, Il34, Ndrg4, Syndig1, Rusc2, Irag1, Dmpk, Mmp17, Hoxd11, Adrb3, Azin2, Rgma, Max, Fhod3, ADH1C, Parp3, Myl1,
Mapk8ip1, Col6a1, Kif1a, Fxyd1, Ca4, Gdf10, Sfxn3, Rab39b, Islr, Pla2g2e, C1ql1, Gas1, Ttc12, Cspg4, Slc25a4, Kcna5, Trpc4, Igfbp7, Dapp1, Ctsl, C1qa, Cald1, Fam163a, Kcnf1, Evx2,
Cd86, Hs3st2, Add2, Plxdc1, Rph3a, Ahnak, Slc35f1, Vip, Des, Kdm1b, Bnip3, Igsf21, Fbxo2, Kif5a, Mmp19, C1qtnf7, Slc26a2, Cpe, Elavl3, Rtn1, Cpne6, Slc26a3, Sorcs1, Lhx6, Oprl1,
Ccdc93, Col6a3, Ppp1r12a, Map6, Akt3, Capn2, St6galnac5, Oprk1, Thnsl2, Tbc1d2b, Prrx2, Gabrg2, Htra1, Bmpr1b, Tlr9, Phactr1, Lpp, Arhgef17, Kcnj10, Adamts8, Syt8, Omg, Npr2, Cacna1c, Plin4,
Doc2b, Tubb3, Dtna, Asphd2, Sh3bgr, Mgp, Cped1, Gng4, Pcsk2, Gjd3, Npy4r, Rcn3, Clgn, Atp7b, Oxsr1, Repin1, Plpp3, Arhgap22, Sulf1, Tmcc2, Gpr83, Plau, Fxyd6, Lama3, Olfml3,
Cap2, Fxyd5, Adgrb2, Dthd1, CYP2F1, Fbxo32, Gsn, Ms4a14, Gnao1, Pfn2, Meis1, Actc1, Pla2g4f, Hic1, Pakap, Kcnc2, Lrrc3, Apoe, Acsm3, Adam11, Adcy7, Tpm2, Mapk8ip2, Nxpe4, Prkacb,
Trpv6, Gpr22, Lsp1, Nmur2, Sgcb, Zfhx4, Nap1l5, Ptchd1, Elovl4, Kcnt2, Rxrg, Sgcd, Sfrp1, Tmem158, Fhl1, Arhgap10, Pcdh7, Gfra4, Hebp1, Sez6, Stom, Hspb6, Tns1, Ppy, Tacr1,
Serpina9, Atp1a3, Glipr1, Thbs3, Prmt8, Snap91, P2ry12, Slitrk6, Jam2, Slc10a4, Clvs1, Peg10, Ebf4, Msrb3, Hoxb13, Slc16a12, Hlx, Jam3, Numbl, Sox10, Satb1, Kcna2, Rexo2, Tgm3, Tpm1,
Phlda3, Akap6, Krt78, Prr33, Ppp1r3c, Emid1, Nt5c3, Glp2r, Otulinl, Nexn, Lix1, Arsj, Cxcl12, Prima1, Hycc1, Edil3, Scube2, Best2, Olfml2a, Sv2a, Pla2g7, Mrc2, Fam180a, Otogl, Actg2,
Folr2, Sacs, Srpx, Trh, Fmo4, Itm2a, Olfm1, Hoxd12, Slc46a1, Il13ra2, Neu3, Vwa1, Tmem64, Myom1, Klb, Pdzk1ip1, Galnt16, Ephb6, Hip1, Itga1, Itih2, Lama5, Nrg3, Axl, Phf24,
Foxp2, Adarb1, Lgi4, Ccl19, Cd109, Mab21l2, Kcns3, Musk, Crtac1, Npy1r, Syn2, Mxra8, Ift57, Evc2, Draxin, Cilp, Ctxn3, Casp14, Col3a1, Gpr161, Zcchc24, Pln, Ccn2, Atp2b4, Syne1,
Rab11fip5, Ptgir, Enah, Tnnt3, Angptl7, Zfp583, Pianp, Sdc3, Fgf13, Adgra1, Clmp, Slc28a3, Ddit4l, Lix1l, Ryr2, Enpp2, Fxyd7, Hspb2, Adamts2, Meis2, Dact1, Arhgap17, Il6st, Casq2, Map7d1,
Scoc, Flrt1, Adcy5, Anpep, Pf4, Adamts20, Zfp366, Epdr1, Ckm, Gap43, Slc2a4, P2ry13, Insl5, P2ry6, Dbn1, Pak3, Lrrn1, Kif5c, Fads2, Zfp37, Mustn1, Mrc1, Fibin, Ppa1, Klhl29,
Map1b, Aoc3, B4galt1, Fbxl7, Pip4k2a, Ptprn, Susd2, Plekhb1, Psd, Tspan7, B4galnt3, Zfp618, Plvap, Cela1, Syde1, Rilpl1, Pgk1, Nkx3-2, Mn1, Exosc6, Phf23, Socs5, Tceal5, C1qc, Sun2,
Ppp1r18, Slc5a7, Lpcat1, Penk, Snca, Grem2, Eya1, Klhl42, Faxc, CKMT1B, Akr1b1, Lrrn2, Nfatc4, Flot2, C1rl, Stbd1, Nefl, Rhoj, Galnt17, Ngf, Plin2, Myh2, Srrm4, Eno2, Nes,
Tmem47, Slc6a15, Nynrin, Coro6, Cadm3, Jakmip3, Mpped2, Fam20c, Ggh, Ank1, Dmtf1, Dchs1, Pgm5, Wwtr1, Wasf1, Stmn2, Ctsk, Eef1a2, Pth1r, Cdc42ep3, Rab3b, Cmtm5, Klhl38, Myl9, Ehd2,
Dlg4, Kcna6, Hif1a, Tubb4a, Spink1, Phlpp2, Col5a2, Synpr, Krt5, Wfdc1, Aldh3a1, Itpripl2, Id1, Kcnq5, Ccdc88a, Dcn, Trpv1, Gli3, Myh10, Chst14, Col4a2, Fbxo27, Hoxa13, C1qtnf5, Maob,
Tns2, Apba1, Scimp, Fbln1, Dab2, Insyn1, Snx25, Foxf1, Ano1, Stk32c, Rab34, Bglap, Mypn, Tafa5, Minar2, Gng8, Tril, Slc15a1, Sv2b, Cdh11, Samhd1, Notch2, Prdx5, Podn, Tmod1,
Igfbp4, Arhgef25, Scn2a, Lgi2, Nkain2, Tspyl4, Acta2, Pdlim4, Grm7, Vgll3, Gpm6b, Col6a2, Raver2, Slc5a3, Tceal3, Lrrc4c, Cryab, Hey2, Grik1, Vsnl1, Twist1, Cers1, Hspb1, Lum, Gli2,
Nrsn2, Cmya5, Fnbp1, Adam19, Abcc4, Atp1b2, Lgr4, Col15a1, Prkg1, Tmem168, Parm1, Ltbp1, Dnm1, Lmod1, Trpv2, Ncam1, Hand2, Cd248, Abcc2, Zfpm2, Nol6, Hhatl, Foxf2, Sh3rf3, Vcl,
Colq, Fgfr1, Ctse, Armcx2, Bmp2, Tuba1a, Lgals1, Olfml2b, Mpdz, Prrt3, Timp4, Bend6, Cd36, Ahnak2, Zfp365, Rassf2, Sycn, Sgca, Ptpn13, Mycbp2, Zfp804a, Alk, Trpv3, Col11a1, Ackr1,
Eif1b, Zfp322a, Tppp3, B3galnt1, Dlc1, Cav1, Kcnb1, Art3, Serpine2, Syt4, Antxr1, Adam23, Vstm5, Mrps6, Rgs6, Ssc5d, Mme, Vsig1, Hlf, Prph, Popdc2, Zfp536, Col9a2, Rgs7bp, Ppp1r14a,
Tent5c, Iglon5, Ogn, Cox4i2, Syt11, Ptprz1, Ace, Optc, Sparc, Atp10a, Il1rn, Ngb, Ccdc8, Itga5, Rassf8, Robo2, Id4, Nkd1, Col4a1, Ccn4, Rrad, Gpc1, Crip2, Gng2, Fmo2,
Exoc8, Sorbs1, Hspa2, Efemp2, Slc8a2, Ppp1r12c, Nipal4, Panx2, S100a14, Gjb4, Hoxd10, St3gal2, Loxl1, Slc4a3, Scg2, Nalcn, Gclm, Pcp4, Ggta1, Ttc28, Avpr1b, Spock2, Thbs4, Htr3a, Ckb,
Palm, Fgf10, Cnn1, Fstl5, Adam33, Acap2, Camsap2, Acsl6, Csdc2, Cntn5, Grb14, Map7d3, Adgra3, Lamc1, Rit2, Kcng4, Chst10, Jph1, Arhgef9, Slitrk3, Coq10b, Blcap, Hspb8, Bmerb1, Dkk3,
Kcnmb1, Slmap, Cdh13, Gdf3, Syn1, Blvrb, KIAA1614, Filip1, Tle4, Csf1r, Abcg5, Adamts15, Gck, Cdk14, Dusp26, Tagln3, Rgs2, Shisal1, Asb2, Eda, Eeig2, Tspan9, Gfra2, Nxph3, Snap25,
Ctxn1, Gpc4, Ttc9b, Aplnr, Dlgap2, Fat3, Pdlim3, Clip3, Gas2l2, Pbx3, Dnajb5, HLA-DOA, Gja1, Cma1, Thbs2, Nlgn1, Eno3, Cnrip1, Rgl1, Cacng5, Diras1, Fermt2, Cadm1, Cacng7, Ankrd45,
Myof, Cntn1, Hmcn1, Ajap1, Gm2a, Mamdc2, Msn, Tmem119, Celf4, Tnni1, Tacc2, Pappa2, Arhgef6, Gria4, Pcp4l1, Cpxm2, Dpp6, Frzb, Aox1, Rbfox3, Wscd2, Ehbp1l1, Ryr3, Mgat4a, Frg1,
Camk2g, Slc20a1, Itpkb, Adamtsl1, Trnp1, Emilin1, Nsg2, Ptgs1, Pcbp3, Olfm2, Ak1, Zcchc12, Tenm3, Frmd6, Marveld1, Rims3, Foxd3, P2rx5, Pde1a, Stx2, Fam124a, LOC728743, Slc6a4, Mtarc2, Cdh6,
Plaat1, Slc12a6, Rab31, Lamb1, Hdgfl3, Vstm4, Map1a, Srd5a2, Fam171b, Ptgis, Epha8, Endou, Adra2c, Tspan2, Gabrb3, P3h2, Sostdc1, Lims2, Foxq1, Pde7a, Calhm5, Frem2, Dgkb, Nell1, Scn7a,
Pid1, Tspan11, Rasgrp2, Gpr37l1, HLA-DQA1, Slc6a8, Kcnd3, Mcl1, Cpne4, Nkx2-3, Ndrg2, Stmn3, Tmprss5, Apobec2, Serinc5, Myo18b, Syt1, Erln, Svop, Abcc9, Itih5, Jph4, Gjb5, Bmp6, Rras,
Prkar1b, Cercam, Zfp46, Mef2c, Usp13, Myh11, Tmem37, Adgrl1, Ttr, Tmem204, Nmu, P2ry14, Cend1, Rdx, Jph2, Ly86, Plce1, Mtnr1b, Tlr7, Cnn2, Ank2, Hexb, Rims1, Spock3, Cd93,
Kcnd2, Vsir, Rspo3, Mrgprf, LOC728392, S100a16, Palld, Hand1, Cplx1, Tmem59l, Map7d2, Mtss2, Tmem252, Col4a6, Nog, Rgs4, Rybp, Slco3a1, Myl6, Scg3, Chst12, Lsamp, Slc18a3, Stac, Ncs1,
Fstl1, Ntsr1, Ism1, Serpinh1, Ecm1, Tbxa2r, Sphkap, Icosl, Trpc6, Nefm, Plekho1, Rnf112, Fkbp1b, Efna5, Klhl23, Sprn, Niban1, Mturn, Vat1l, Itga9, Ppm1e, Rdh16, Sfmbt2, Pitx1, Chst1,
Aggf1, Sdk1, Postn, Smim30, Atp12a, Plekho2, Kcnj5, Vtcn1, Ybx2, Flna, Calb2, Cebpd, Fkbp10, Ppp1r12b, Pyy, Csrp1, Cavin1, Esd, Ndn, Tm4sf20, Mylk, Rerg, Rbm24, Mxra7, Fn1,
Uchl1, Anxa1, Popdc3, Mmd2, Inka2, Tubgcp4, Stmn4, Dpysl4, Lama2, Kank2, Wfdc2, Slc24a3, Rbpms2, Sfrp5, Pamr1, Ngfr, Tent5b, Lrrk2, Kcnq4, Rims4, Dbh, Pgbd5, Mnmip1, Fmo1, Pdlim7,
Wnt4, S100b, Anxa3, Noxred1, Ccdc136, Col5a1, Kcnip1, Stab2, Mr1, Kcnj12, Cpn2, Gfra1, Adcyap1r1, S100a4, Cbln2, Sfrp2, Nbl1, Plod2, Tnni2, Fam13c, Crispld2, Chl1, A4galt, Cdh2, Pcdhac2,
Armc9, Irag2, Phactr3, Syt13, Zeb1, Klhl30, Stum, Tagln, Ca14, Adgra2, Rbpms, Sgce, Snai2, Rhbdl2, Igfbp2, Fxyd4, Wasf3, Unc119, Pbxip1, Rnf207, Fbxo41, Ap3m2, Tnnt2, Scn9a, Tgfb1i1,
Myocd, Mtap, Reep1, Zbtb47, Dcp1b, Ippk, Myt1l, Col8a2, Tnfsf12, Sema3a, Fgf7, Svil, Lama1, Gjb3, Clip4, Cers5, Aard, Rgs10, Pltp, Naaa, Astn1, Nrsn1, Ntn3, Slc6a17, Cd33,
Nt5e, Tagap, Lrrc4b, Csmd1, Nos1, Rasl10b, Fabp3, Sod3, Rcsd1, Trps1, St8sia5, Col17a1, Prdm6, Klk15, Susd5, Aldh1l1, Cdh19, Slc7a14, Lonrf2, Fam78b, Gclc, Gpr149, Slc7a8, Rsu1, Cav3,
Tcf21, Spock1, Nkd2, Cntn6, Timp2, Hspa12a, Slc5a6, Eef2k, Slc8a3, Anapc2, Tcf7l1, Kcng1, Chd5, Dll1, Lifr, Chrm2, Slc2a12, Iqsec3, Irs1, Gask1b, Cpeb1, Plbd1, Eml1, Tubb6, Sncg,
Synpo2, Tnc, Lrch2, Gria1, Apod, Tgfbr3, B3gnt7, Pygm, Col1a1, Fez1, Gpr137b, Otor, Reep2, Grem1, Pros1, Cpt1c, Il36g, Pirt, Prrg3, Ace2, Tm4sf1, Diras2, Hspb7, Ypel4, Kcnk9,
Chodl, Mapk10, Kcnk13, Synm, Abi3bp, Ankdd1b, Ddc, Phox2b, Grik3, Scrn1, Il18, Kcnq3, Anxa6, Emp3, Cpq, Clu, Ddr2, Smtn, Drc2, Matn2, Jcad, Chrdl1, Krt17, Sowahc, Slitrk5,
Itga8, Ptn, Ano5, Rasgef1c, Nell2

Down-regulated or lower (1120):
A4gnt Aars1 Abca12 Abcb9 Abcc8 Abhd17b Acaa1a Acacb Acsf2 Acsf3 Acss1 Acta1 Acvr1c Adam18 Adam7 Adamts16 Adamts17 Adgrf3 Adgrg1 Adgrg2 Adh4 Adnp Adra2a Agbl2 Agbl5
Agr2 Agr3 Aifm3 Aldh18a1 Aldh1b1 Aldh1l2 Alg6 Alg9 Alox5 Alpi Amhr2 Amigo3 Ang Ankfn1 Ankle1 Anks6 Anln Ano7 Ano9 Anxa13 Ap4m1 Apbb1ip Apeh Apoa4 Apoh
Appl2 Aqp1 Aqp4 Araf Areg Arel1 Arfgap1 Arfip2 Arhgap11a Arhgap20 Arhgap24 Arhgap39 Arhgef19 Arhgef28 Arhgef38 Arhgef39 Arl14 Arl15 Arl4a Armcx6 Arnt2 Asb4 Asns Aspg Asph
Asxl3 Atf3 Atf4 Atp13a1 Atp2a3 Atp6ap2 Atp6v0a4 Atp8b1 Rad54l Atxn2l Atxn7l1 Auts2 Avil B3galt2 B3gat2 B3gnt6 B3gnt9 B4galnt1 B4galnt2 B4galnt4 B4galt4 Bace2 Bag1 Baiap2l2 Bbc3
Bcan Bcat2 Bcl9 Bend7 Bet1 Bhlha15 Bhmt2 Birc5 Bmx Bnip1 Boc Brd8 Btbd18 Btg2 Btn1a1 Bub1b C1galt1 C1galt1c1 C1qtnf6 C2cd4c Ca12 Ca8 Cacfd1 Calr Camk1d
Camsap3 Capn9 Cars1 Cars2 Casp6 Cbfa2t3 Cbs Cbx4 Ccdc134 Ccdc142 Ccdc149 Ccdc167 Ccn3 Ccna1 Ccna2 Ccnb1 Ccno Cd24a Cd44 Cdc20 Cdc25a Cdc25c Cdc42ep1 Cdca3 Cdca5
Cdca8 Cdcp1 Cdk1 Cdk18 Cdk2 Cdk5rap3 Cdk6 Cdo1 Cdx2 Celsr1 Cenpa Cenpi Cenpu Cep131 Cep152 Cep70 Cers6 Cfap206 Cftr Cgref1 Chaf1a Chkb Chn2 Chpf Chrm1
Chrm3 Chrna1 Chrnb4 Chst4 Chtf18 Cib3 Cic Cited4 Ckap2l Ckap4 Clca1 Clca2 Cldn15 Cldn9 Clip2 Clps Clptm1l Clstn1 Cluh Cmtm8 Cntrl Cntrob Cog1 Cog2 Cog3
Cog6 Col8a1 Copb2 Cope Copg1 Copz2 Cpa2 Cpeb2 Cpne8 Cpox Cpsf1 Cpvl Cracr2a Cracr2b Cramp1 Creb3l1 Creb3l4 Creld2 Crlf1 Csn2 Csrnp1 Ctnnbip1 Ctxnd1 Cxxc5 Cyp51
Cyria Dab1 Dach1 Dazap1 Dbf4 Dcdc2a Dclk1 Ddah1 Ddb1 Ddx11 Ddx21 Ddx43 Dennd11 Dennd2d Dennd3 Depp1 Cit Dhps Dhrs9 Dixdc1 Dkkl1 Dlg5 Dlgap5 Dmgdh Dmrta1
Dna2 Dnajb11 Dnajc10 Dnajc22 Dnajc3 Dnmt1 Dock1 Drd3 Drd4 Dsn1 Dtl Duox2 Dus1l Dusp1 Dusp8 E2f2 E2f8 Ece1 Echdc2 Ect2 Edem3 Eef1akmt3 Eepd1 Efna4 Egf
Egr1 Egr4 Eif2ak3 Eif2ak4 Eif2b1 Eif4g3 Elapor1 Elmo1 Engase Ep400 Epb41 Epg5 Epha2 Ephb2 Ephx4 Epn3 Ergic1 Erich5 Ern2 Espl1 Ets2 Etv5 Exph5 Eya2 Faah
Fabp1 Fabp2 Fah Fam114a1 Fam117b Fam13a Fam174b Fam185a Fam221a Fam3b Fanca Far2 Fasn Fat2 Fbp1 Fbxo17 Fcgbp Fcsk Fdps Fen1 Fer1l6 Ffar2 Fgd1 Fgf12 Fgfrl1
Fhdc1 Fhl2 Fkbp11 Fkbp2 Flrt3 Fmn2 Fndc5 Fos Fosl1 Foxa3 Foxe3 Foxm1 Foxp4 Frmd4b Fstl4 Fut1 Fut2 Fxyd3 Fyb2 Fzd10 Fzd3 Fzd9 Gabre Gadd45g Gale
Galk2 Galnt10 Galnt12 Galnt3 Galnt5 Galnt6 Galnt7 Galntl6 Ganab Garin4 Gcc2 Gcg Gcn1 Gcnt3 Gcnt4 Gfus Gjb2 Glp1r Gmds Gmppb Gnat2 Gng11 Golga5 Golim4 Golm2
Golph3 Gorab Gorasp2 Gp9 Gpr180 Gpr20 Gpsm2 Gramd2b Grap2 Greb1 Greb1l Grhl1 Grip1 Grk2 Grpel2 Grpr Gsdme Gstz1 Gtf3c2 Gtse1 Guca2b Guk1 Gxylt1 Gys2 Gzmb
H1f10 H6pd Hapln4 Haspin Hbegf Hc Hcfc1 Hck Hdlbp Hepacam2 Herpud1 Hes7 Hgfac Hic2 Hilpda Hip1r Hipk2 Hirip3 Hmgb2 Hmgcr Hmgcs2 Hmmr Hnrnpa3 Hnrnpl Homer1
Homer2 Hoxa2 Hoxb3 Hoxb4 Hoxb5 Hoxb6 Hoxb7 Hoxb8 Hoxb9 Hoxd1 Hoxd4 Hpd Hsd17b13 Hsd17b14 Hsd17b7 Hsf1 Hspa5 Hspd1 Htra2 Hyou1 Ibtk Ier2 Ier3 Ifng Ift20
Igdcc4 Igf2bp2 Igf2r Ikbke Il20rb Il4ra Impdh1 Incenp Inpp1 Insig1 Insrr Ints1 Ip6k2 Ipo8 Iqce Iqcn Iqgap3 Irak3 Irf2bp2 Irf8 Irs2 Irx4 Isx Itga2 Itln1
Itpr2 Itprid1 Itprip Jun Katnip Kcnab2 Kcnd1 Kcnh3 Kcnh8 Kcnk1 Kcnk6 Kcnq1 Kctd14 Kctd3 Kdelr2 Kdelr3 Kdm6b Khsrp KIAA1958 Kif11 Kif12 Kif15 Kif18b Kif20a Kif22
Kif24 KIF4A Kirrel3 Kit Klf11 Klf6 Klhdc8a Kmt5c Kntc1 Krt18 Krt23 Krt7 Krtcap2 Lancl3 Large2 Larp1 Lcorl Ldlr Leng8 Lgals12 Lgals2 Lgals9 Lif Lig1 Lman1
Lmnb1 LOC124904660 Lpcat2 Lpgat1 Lpin1 Lpo Lrat Lratd2 Lrp5 Lrrc59 Lrrc66 Lrrc8b Lrrc8d Lss Lypd6b Lzts3 Mad1l1 Malrd1 Manf Mansc1 Map3k15 Marchf7 Mars1 Mbd6 Mcf2l
Mcm10 Mcm3 Mcm5 Mcm6 Mcm7 Mctp1 Med12 Med13l Med24 Melk Mfsd2a Mfsd6l Mgam Mgat4c Mia3 Miga1 Mki67 Mknk2 Mks1 Mlph Mlxipl Mmp28 Mmp7 Mnt Mogs
Mon1a Mpp3 Mrs2 Ms4a18 Msi1 Mt3 Mthfd1 Mthfd2 Mtmr12 Muc2 Muc20 Muc3a Muc4 Muc5ac Muc6 Mx1 Mybl2 Mydgf Myo1b Myo3a Myot Myrfl Myrip Nars1 Nbas
Nbea Ncapd2 Ncapd3 Ncaph Ncmap Ncoa7 Ndc1 Nectin1 Nek2 Nek6 Nexmif Nfil3 Nfxl1 Nherf2 Nhs Nipal1 Nipal2 Nisch Nkain1 Nkpd1 Nktr Nlrc4 Nod2 Nos2 Nox1
Noxa1 Npdc1 Npffr1 Nr2e3 Nr4a2 Sf1 Nr6a1 Nrep Nrn1 Nsd2 Ntmt1 Ntn4 Ntrk2 Nucb2 Nudcd1 Nudt14 Nudt22 Nup210 Nupr1 Nxnl2 Odc1 Odf2l Olfm4 Or10z1 Orai2
Orc1 Osbpl7 Osr2 Ostn Otc Oxct1 P2rx4 P4hb Paip2b Palmd Pals2 Pard3 Pard6b Pask Paxip1 Pcdh17 Pcdhgc3 Pck1 Pck2 Pclaf Pcnx1 Pcsk1 Pcsk5 Pcsk7 Pcsk9
Pcyox1l Pcyt2 Pde11a Pde1c Pde2a Pde8b Pdia3 Pdia4 Pdia5 Pdia6 Pdss1 Percc1 Pex5l Pgcka1 Pgm3 Phgdh Phlda1 Pi4k2b Pibf1 Pick1 Pidd1 Pigo Pik3r5 Pim1 Pim3
Pimreg Pipox Pitx2 Piwil2 Piwil4 Pkmyt1 Pla2g12a Pla2g2a Pla2g4c Pla2g4d Plaat3 Plaat5 Plcb2 Plekhg5 Plekhs1 Plet1 Plk1 Pmf1 Pmm2 Pmvk Pola2 Pold1 Pold2 Pole Polq
Rpa2 Rbp4 Pomt1 Pomt2 Pou1f1 Pou2af2 Pou2f3 Ppif Ppp1r13b Ppp1r15a Ppp1r9a Prc1 Preb Mbp Prkca Prkcg Prkcsh Prkg2 Prkrip1 Prlh Prlr Proc Prodh Prom1 Prr11
Prrc1 Prrt1b Prss16 Prss8 Psat1 Psrc1 Pstpip2 Ptbp1 Ptp4a1 Ptpn18 Ptprd Ptprn2 Ptprt Pus1 Pycr1 Qsox1 R3hdm1 Rab15 Rab27b Rab37 Rab3d Rab43 Rabep1 Rabl6 Racgap1
Ralgapa2 Ramp1 Rap1gap Rapgef3 Rapgef5 Rasa4 Rasd1 Rasgrf2 Rassf10 Rbm33 Rcc1l Rdh11 Rec8 Reep5 Retnlb Rexo1 Rgs13 Rgs17 Rgs22 Rhbdf1 Rhbdf2 Rhbdl3 Rhobtb3 Rassf4 Cck
Rnase12 Rnase4 Rnf125 Zfp36 Rnf150 Rnf26 Rnf39 Rnf8 Ros1 Rph3al Rpl3 Rpn1 Rpn2 Rps27a Rrbp1 Rrh Rrm2 Rsad1 Rtkn Rtn4r Runx1 Rusf1 Sack1f Samd12 Samd5
Sass6 Saxo6 Sccpdh Scin Scyl1 Sdf2l1 Sec11c Sec16a Sec23b Sec24a Sec24d Sec31a Sec61a1 Sec61g Sel1l3 Selenos Sema3b Serinc3 Serp1 Sesn3 Setbp1 Setd1a Sp5 Sfxn2 Sgms2
Sgsm1 Sgsm3 Sh2d6 Sh2d7 Sh3bgrl2 Sh3bp4 Shank2 Shcbp1 Shf Shh Shisa7 Shroom1 Siah2 Sidt1 Sigirr Sik2 Sil1 Six4 Slc10a7 Slc12a2 Slc12a8 Slc13a1 Slc16a2 Slc16a6 Slc16a7
Slc16a8 Slc17a2 Slc17a9 Slc1a4 Slc1a5 Slc22a15 Slc23a3 Slc25a25 Slc25a35 Slc25a40 Slc25a48 Slc27a1 Slc27a2 Slc29a4 Slc2a10 Slc35a1 Slc35e1 Slc35g2 Slc36a4 Slc38a10 Slc38a9 Slc39a11 Slc39a14 Slc39a7 Slc39a8
Slc43a1 Slc4a7 Slc50a1 Slc5a9 Slc66a2 Slc6a6 Slc6a9 Slc7a1 Slc7a4 Slc7a5 Slc7a6 Slc9a5 Slc9d1 Slco4a1 Smarca4 Smim14 Smim3 Smim33 Smim36 Smim38 Snd1 Snx20 Snx7 Soat2 Socs2
Sox4 Sox6 Spag5 Spata46 Spats2 Spc24 Spdef Spink4 Spmip8 Spry1 Spsb4 Spta1 Sptssb Srgap3 Srl Srpk1 Srpra Srprb Srrm1 Srrm2 Ssr2 Ssr3 Ssr4 St18 St3gal1
St3gal3 St6galnac2 St7 Stard10 Stard3nl Stard4 Stil Stim2 Stk32a Stra8 Stt3a Stx17 Stx5a Styx Suox Surf4 Sv2c Swap70 Sybu Sypl1 Syt10 Syt7 Sytl2 Sytl4 Syvn1
Tacc3 Taf9 Tamalin Tanc2 Tars1 Tbc1d1 Tbc1d16 Tbc1d22b Tbc1d30 Tbc1d4 Tbl3 Tcea3 Tceal9 Tcf12 Tcim Tcof1 Tecpr1 Tedc1 Tekt1 Tektip1 Tesc Tex9 Tfam Tff2 Tgif1
Thrap3 Tiam1 Ticrr Timm17b Tinagl1 Tk1 Tlcd3a Tle2 Tm7sf2 Tm9sf1 Tmed2 Tmed3 Tmed5 Tmed6 Tmed9 Tmem181a Tmem183a Tmem191 Tmem210 Tmem214 Tmem263 Tmem266 Tmem44 Tmem65 Tmem97
Tmf1 Tmpo Tmsb10 Tnfaip8l1 Tnfsf13 Tnfsf15 Tob1 Tom1l2 Tonsl Top2a Topbp1 Tox3 Tpd52 Tpd52l1 Tpsg1 Tpx2 Trabd Traf1 Traip Trim14 Triqk Troap Trpm5 Trpt1 Tspan13
Tspan6 Ttc39a Ttyh1 Ttyh3 Tulp1 Txlna Txndc11 Txndc5 Uap1 Uba5 Ubap2 Ube2c Uck2 Uggt1 Unc45a Unc5a Unc79 Ung Uprt Urad Usp26 Usp3 Usp33 Usp43 Vamp2
Vars1 Vav3 Vegfb Vipr2 Vldlr Vmp1 Vps13b Vps33b Vsig2 Wars1 Wdfy1 Wdr62 Wdr90 Wee2 Whrn Wnk2 Wnk4 Wsb1 Wtip Xbp1 Xkr5 Xpot Xrcc1 Xylb Yipf3
Ypel2 Yrdc Zbtb10 Zc3h12a Zcchc2 Zfand2a Zfp462 Zfp667 Zfp703 Zfp750 Zmat4 ZNF184 ZNF25 ZNF408 Zp1 Zranb3 Zw10 Zwilch Zyg11a Zyx

Set: GSE68156 3 V 5 DEXTRAN MOUSE
Study: GSE68156
